Organism: Homo sapiens
Source: Enrichr library LINCS L1000 Chem Pert
Set type: genes differentially expressed after treatment with a drug or compound
Resource: https://clue.io/

Up-regulated or higher (117):
COL8A2 CST8 GRID2 HLA-DOA CROCC SLC22A1 ADCY2 EPOR POLR2J HNRNPH3 ANP32A CAT SMC1A RPL18 ATP1A1 AP2S1 C2CD5 PLCE1 GREM2 EHD1 NFATC3 CLDN7 HNF4G SRPK3 MAIP1
RAP1GAP SRGN ACTG1 DNAI2 ATF1 SRC SPPL2B CEP76 CCL25 CDK17 CERS4 CARMIL1 ATXN10 SNAPC3 CPA4 SLC27A3 NOS3 RNASEH2A PHKB NET1 CDC45 PLP1 ZNF443 FER PODXL
FOXRED2 SOD2 PTK2B DOCK9 OR2B2 SLC29A1 PLXNA1 JPT2 RFPL2 CDH3 COX16 C5 SYK BDH2 CNMD HSD17B11 NQO2 BCL2L14 PKLR BRS3 RFX1 POLR3F PAX4 BTN2A2 JUN
PLXDC1 UBE2C CBLL1 ERC2 PLS3 TRIM13 ADH5 AKR1B1 HEMK1 ERLIN1 MNAT1 CPD RIMS2 SLC38A7 DCAF10 SLC30A10 DYNC2LI1 ASRGL1 SQLE DIPK2B CD6 KIF5C PLSCR2 ATP2B2 SNCA
COL1A1 APOE AMDHD2 EMC7 RBM15B ATP2C1 CEP83 CDHR1 CYP3A43 SPINK2 SLC38A6 AGO2 AQP1 ARID5B HNRNPAB ATP5F1D COPS7A

Down-regulated or lower (39):
MAPKAPK2 CNOT7 EGFR AGPAT2 SNTB2 PGRMC1 BCL7A DDX3X GABRR2 BRD3OS DSP HLA-DMA CALML5 SLCO5A1 H2BC8 AHCYL2 RECK CCR3 ANKRD2 TP53BP1 CLTB ELK4 CHD3 PIN1 TOX4
NUS1P3 ARL3 HBB DMAC2 CAPN9 ARHGAP33 EIF5A CHL1 NPM1 CAPRIN1 ANAPC5 EPHB1 HSPA13 CLEC7A

Set: CPC005 PC3 6H-rhodomyrtoxin b-10.0
